Organism: Mus musculus
Source: Enrichr library RNAseq Automatic GEO Signatures Mouse
Set type: genes differentially expressed between conditions of a GEO RNA-seq study

Up-regulated or higher (250):
9330159F19Rik 9930012K11Rik Abat Ablim1 Acad12 Ackr4 Adamts14 Adamts7 Adamtsl4 Adar Adora2b AI464131 AI607873 Ak1 Aldh1a2 Alpl Ankrd34a Ano3 Aplp1 Arhgap24 Arhgef11 Arhgef3 Arnt Arrdc1 Atp8b2
Atp9a B3gnt7 B3gnt9 B4galt6 Bckdhb Bmp4 Btg2 Btnl12 Capn1 Capn7 Capza1-ps1 Cav1 Ccdc149 Ccn4 Cd1d1 Cd55 Cdc42bpg Cdc42se1 Cdkn1a Chmp4c Cnnm1 Cobl Cobll1 Col1a2 Col3a1
Col5a1 Col5a2 Cpz Csgalnact1 Cul7 Dcaf12l2 Ddc Ddit4 Dennd2c Dlg5 Dnajc3 Dock5 Ecm1 Edem1 Elovl7 Epb41l1 Ephx4 Erc2 Esr1 Etfbkmt Exph5 Extl1 Fah Fam124a Fam149b
Fam184a Fas Fchsd1 Fgf9 Fhip1a Fkbp11 Flt4 Frk Fut4 Fxyd3 Galnt7 Garem1 Gm13230 Gm15280 Gm7361 Golph3l Gphr Gpr180 Grb7 Grhpr Grip1 H2-DMa H2-DMb1 Hoxa10 Hpcal1
Hr Htatip2 Ifi203 Ifi204 Igdcc4 Iglon5 Il18 Il22ra1 Inka2 Inpp5k Ipo4 Irak3 Kcnd3 Kcnq5 Kcnu1 Kif21a Kirrel1 Ldhd Lingo1 Lix1l Lpin3 Lratd1 Lrrn4 Lrig2 Ltap1
Mageh1 Magi2 Man2b2 Map1a Matn2 Mcemp1 Mcl1 Mdfi Megf6 Mgst2 Mindy1 Mrpl24 Mtcl3 Mtss1 Mvb12b Naip2 Ncoa4 Nfe2l3 Nhsl1 Nid2 Nkain4 Nras Ntn4 Ntng2 Nudt2
Nxph3 Pacs1 Pam Patj Pbxip1 Pcdhb5 Pcdhb7 Pcdhb9 Pde4dip Perp Phyh Pi4kb Pias3 Plcd4 Pld2 Plxna2 Pnma2 Pnpla7 Podxl Polr3d Ppp3cc Prkaa2 Prkcd Prkcz Prss12
Prxl2a Ptk2b Ptp4a3 Ptprm Pygo2 Rab29 Rab40b Rab6b Rasal2 Rasl10b Rbm8a Rcn3 Rgs19 Rhou Rhpn2 Rit1 Rmp24 RP24-560O24.2 Rprd2 Rps27 S100a1 S100a13 Samd10 Samd12 Samd4
Samd8 Sash1 Scamp3 Scnn1a Scube3 Sec22b Selenom Sesn3 Sgcb Slc16a1 Slc1a2 Slc24a3 Slc41a2 Slc45a3 Slc8a1 Smpd3 Smpdl3b Snapin Snph Sorbs3 Sorcs1 Sox6 Sulf2 Syde2 Syne1
Sytl1 Tagap Tasor Tdrp Tgds Thbd Thnsl2 Thy1 Tmem154 Tnfrsf10b Tpbg Tprn Ttc12 Ttc21b Ttc38 Ube2q1 Ugt1a7c Usp2 Vmn1r-ps128 Vtcn1 Wasf1 Wt1 Zbtb7b Zfp286 Zfp423

Down-regulated or lower (250):
Scara5, Col4a3, Snca, Pls3, Klhdc8a, Gsta3, Klhl23, Phlda1, Clptm1, P3h2, Calm3, Sae1, Npr3, Npy2r, Plagl1, Sbsn, Raver2, Actn1, Napa, Trnp1, Tgtp1, Slc1a3, Cntf, Arhgap35, Cttnbp2,
Celsr2, Pax8, Map2, Ptprz1, Cxcl12, Rnf150, Pcdhb21, Cgnl1, Egr1, Nuak1, Igfbp2, Pcdh19, Egr2, Ptger3, Grk5, Sox11, Gstm2, Clca3a1, Tagln, Hipk2, Entrep2, Kdm6a, Lrp8, Fmnl3, Klhl30,
Pkp4, Zfp583, Prpf31, Epn3, Map3k7cl, Epb41l4a, Sox9, Frem1, Mapk4, Fjx1, Veph1, Cyp4b1, Tomm40, Arl4d, Npy4r, Irak2, Itga1, Foxd1, Camk4, Osbpl3, Spsb1, D430019H16Rik, Mtcl1, Gdf15, Magi1,
Rgma, Klf13, Bhlhe40, Egflam, Htr1b, Spcs3, Camk2d, Anxa8, Ap3s1, Thbs1, Pbdc1, Ncam1, Ccn1, Klhdc10, Cd248, Fam43a, Foxl1, Lipg, Depdc1a, Pmp22, Lrig3, Zdhhc2, Plcd1, Ctnna2, Aif1l,
Ace, C1qtnf7, Dennd2a, Shroom4, Klhdc7a, Nrep, Slc4a4, Hmga1b, Lgr4, Nampt, Cd6, Synpo, Mecom, Trdn, Plcb4, Atp10a, Pcdhb22, Ube2s, Crispld2, Galnt16, Pdgfb, Jph1, Elmod1, Dusp4, Pank1,
Tgfa, Sema5a, Stk38l, Rdh10, Ankrd55, Tnfaip2, Rasgrp3, Acaa2, Epha8, Dennd2b, Cers5, Blnk, Ccl17, Fgfr1, Rbms3, Cracdl, Spry1, Kirrel3, Clec2l, Tnfrsf1b, Ccdc9, Ogn, Hs6st2, Bcar3, Tsen34,
Sympk, Dmwd, Gjc1, Pdlim5, Scd1, Arhgef10l, H2ac25, Ccdc85a, Tnc, Ap2s1, Trim28, Ptpre, Fhl2, Lck, Amot, Hs2st1, Arhgdib, Mknk2, Nr2f2, Sh2d4a, Ifi47, Sox8, H2bc4, Cacna1c, Slc29a1,
Cers6, Nectin3, Cfap161, Gpr85, Igf1r, Csrp1, Fkbp5, Pcsk5, Dtx4, Kcnk5, Hey2, Tagln2, Pepd, Rragd, Lvrn, Magec2, Jade1, Glis3, B3galt1, Lig1, Col4a4, Igf1, Clcn4, Tgtp2, Lrrn1,
Cnn2, Frmd6, Rerg, Gpat3, Cd24a, Hmga2, Ackr3, Mylk, Kbtbd7, Gprc5b, Abi3bp, Fstl1, Pou4f2, Opa3, Alcam, B4galt5, Lrrc40, Itpr2, Ier2, Iffo2, Fhod3, Cdh6, Pcdhgb7, 9330132A10Rik, Mpeg1,
Keg1, Cdh2, Nol4, Il6st, Xylt1, Cp, Znhit6, Ldlrad3, Prickle1, Map3k14, Cldn1, Snrpd2, 4930486L24Rik, Pdzrn3, Dab2, Acta2, Fn1, Ldah, Dnajc6, Ube2m, Mgll, Serpine1, Tgfb2, Zfp36l2, Col12a1

Gene set: Ovarian Surface Mose Pax8 GSE128751 1
Study: GSE128751
